Organism: Mus musculus
Source: Enrichr library SysMyo Muscle Gene Sets
Set type: genes differentially expressed in disease samples or models against controls
Resource: http://sys-myo.rhcloud.com/

Up-regulated or higher (47):
Prr32, Chi3l1, Igf2, Lama2, A930003A15Rik, Spon2, Mmp11, Klra4, Ccl5, Fzd10os, Gxylt2, Eid2, Gamt, Mmp13, Ppp1r9a, H19, Mgp, Chrnb1, Mybphl, BC003965, Gzma, Pcbd1, Myh8, Mfap2, Maged2,
Agtr2, Islr, Serhl, Arhgap36, Zfp938, Fhit, Col6a3, Shisal1, Mdk, Peg3, Zfp607b, Olfml1, Dlk1, Crybb1, Mmp2, Lrrc51, Cetn2, Enho, Zdbf2, Fbln7, Thrsp, Amigo1

Gene set: MGS1369 Murine male age12wk tib anterior post cardiotoxin injection day7 v day3 GSE45577
Study: GSE45577
